Organism: Mus musculus
Source: Enrichr library RNA-Seq Disease Gene and Drug Signatures from GEO
Set type: genes differentially expressed between conditions of a GEO RNA-seq study
Resource: http://www.ncbi.nlm.nih.gov/geo/

Up-regulated or higher (499):
Bltp1, Creb5, Abl1, Ablim1, Abr, AC149090, Acap1, Acin1, Acox3, Acp6, Acss1, Adgre5, Adgrg1, Adgrg3, Aff1, Aff3, Ahnak, Akap12, Akap13, Akap9, Akna, Ank3, Ankrd11, Apobec3, Arhgap30,
Arhgap4, Arhgap45, Arhgef1, Arhgef2, Arid1b, Arid3b, Arid5a, Arl5c, Arpp21, Atf7ip, Atp13a2, Atp1b1, Atp1b3, Atp2a3, Atp8b2, B2m, B3gnt8, Bach2, Baz2a, Baz2b, BC017643, Bcl2l1, Bcl7a, Bcr, Bin1,
Birc2, Blk, Blnk, Bmal1, Bptf, Brd2, Bst1, Btg1, Btg2, C1galt1, Camk2d, Cap1, Cat, Ccdc107, Ccm2, Ccnd3, Ccnl2, Cd24a, Cd37, Cd47, Cd69, Cd79a, Cd79b, Cd93, Cds2,
Cecr2, Cep170, Cep250, Cep68, Cerk, Chd2, Chd6, Chd9, Chst3, Clec2d, Clgn, Clint1, Clk1, Cmtm7, Cnot2, Cnp, Coro1a, Coro2a, Coro7, Cox7a2l, Cplx2, Crebrf, Crlf1, Crlf3, Csf2rb,
Csnk1d, Csrnp1, Ctsa, Ctsb, Cux1, Cxcr4, Cyb561a3, Cyfip2, Cyp4f18, Cyth1, Cytip, Nopchap1, Tmem131l, Dcaf8, Dck, Ddx17, Dgka, Dgkd, Dgkz, Dnah8, Dntt, Dock10, Dock2, Dock8, Dock9,
Dpp4, Dst, Dync1h1, Ebf1, Eef2, Eef2k, Efhd1, Eif2ak3, Elf1, Elk4, Enpep, Epb41l4b, Epg5, Erg, Ern1, Ero1b, Esyt1, Ets1, Evl, Exoc4, Ezh2, Washc2, Fam53b, Fau, Fbxl20,
Fcho1, Fermt3, Foxc1, Foxp1, Fryl, Ftl1, Gas7, Gbp4, Gbp7, Gbp9, Gdi1, Git2, Gja1, Uba52rt, Tarbp1, Mtrnr2l7, Gm28661, Gm29216, Gvin2, Gm42927, Gmfg, Gng4, Gpam, Gpat3, Gramd1a,
Grk2, H1f2, H1f3, H2-D1, H2-K1, H2-Ob, H2-Q4, H2-Q7, H2-T22, H2-T23, H2bc15, H2bc6, H3f3a, Hbp1, Hdhd5, Heg1, Herc1, Herc2, Herpud1, Hif1a, Hipk1, Hk1, Hmces, Hnrnpul1, Hp1bp3,
Ifi203, Ifnar1, Igf2r, Ighm, Igll1, Ikzf3, Il16, Il17ra, Il7r, Inpp5d, Inpp5k, Inppl1, Ip6k1, Irag2, Irf8, Itga4, Itga6, Itm2b, Itpr1, Itpr2, Jmjd1c, Kansl1l, Kdm4a, Kdm5a, Kdm7a,
Kidins220, Kif13b, Klf6, Klhl24, Klhl42, Klhl6, Kmt2a, Kmt2c, Kmt5b, Lamc1, Lamp1, Laptm5, Lat, Lax1, Lck, Lef1, Lfng, Lgals9, Lrrn3, Ly6d, Ly6e, Lynx1, Macf1, Maml3, Map1lc3b,
Map3k1, Map4k2, Marf1, Mau2, Mbnl1, Mcl1, Med13, Med13l, Mef2d, Mgat1, Mgat5, Mgst2, Miga1, Mindy2, Mlec, Mlxip, Mpp1, Mprip, mt-Co1, mt-Cytb, mt-Nd4, mt-Nd5, Mtmr3, Mtor, Mxd4,
Myb, Mycbp2, Myh10, Myh9, Myl10, Myo1c, N4bp2, Nabp1, Nbr1, Ncapd2, Nckap1l, Ncor1, Nedd9, Niban3, Nipbl, Nisch, Nlrc5, Noct, Npc2, Nrros, Numa1, Nup210, Oga, Ogt, Orai2,
Osbpl8, Ostf1, Oxr1, Pag1, Paip2, Pan3, Papolg, Parp1, Parp14, Pbxip1, Pcdh11x, Pcdh17, Pcdh9, Pcmtd1, Pdcd4, Pde2a, Pde8a, Pdzd2, Pecam1, Pgls, Phf3, Phip, Pign, Pik3c2a, Pik3cd,
Pik3cg, Pik3r1, Pim1, Plac8, Plcg1, Plekha2, Plxna2, Pnisr, Pou2af1, Ppp6r1, Ppt1, Prdx5, Prkcb, Prkch, Psap, Psmb8, Psme4, Psrc1, Pten, Ptger4, Ptp4a3, Ptprc, Pttg1ip, Ifi209, Rab43,
Rabgap1l, Rac2, Rai1, Rapgef6, Rasa3, Rasgrp2, Rb1cc1, Rbm39, Rbm5, Rcsd1, Rere, Rhoh, Ripor2, Rnf157, Rnf213, Rpl13a, Rpl15, Rpl18, Rpl18a, Rpl19, Rpl8, Rplp0, Rplp2, Rps13-ps1, Rps14,
Rps15, Rps19, Rps27, Rps7, Rps9, Rptor, Rsrp1, Runx1, Sash3, Sbk1, Sdc4, Sdcbp, Sec63, Selenop, Selplg, Sema4a, Sema6d, Serinc3, Serinc5, Sf3b1, Sft2d2, Sipa1l1, Slc12a6, Slc15a4, Slc1a5,
Slc25a51, Slc28a2, Slc30a4, Slc38a2, Slc38a6, Slc43a1, Slc44a2, Slc66a3, Slc9d1, Slfn2, Smarca4, Smarcd2, Smg1, Smim14, Sned1, Snn, Snx30, Son, Sox4, Spata13, Spib, Spn, Sptan1, Sptbn1, Sqstm1,
Ssh2, Stambpl1, Stat1, Stk4, Stx5a, Sun2, Susd1, Syk, Tacc1, Tap1, Tap2, Tapt1, Tbc1d10c, Tbc1d20, Tcf20, Tcf3, Tcf4, Tcirg1, Trgc2, Tenm4, Tet2, Tgfb3, Tia1, Tifa, Tln1,
Tmem123, Tmem131, Tmem72, Tmsb4x, Tnfaip3, Tnks2, Tnrc6b, Top3b, Tpt1, Tpt1-ps3, Traf3ip3, Treml2, Trim30a, Trim56, Trip12, Trp53i11, Trp53inp1, Tspan13, Tspan32, Ttpal, Tut7, Txnip, Uba7, Ubb, Ubc,
Ubn1, Ubr4, Ucp2, Uggt1, Uhrf2, Unc93b1, Utrn, Vegfa, Vpreb1a, Vpreb3, Vps13d, Vsir, Wdfy4, Wnk1, Xrcc1, Xrcc6, Zbtb18, Zbtb5, Zeb2, Zfp53, Zfp646, Zfp709, Zfp961, Zzef1

Down-regulated or lower (497):
Abce1, Acaca, Acat2, Acly, Acsl5, Actb, Actg1, Actr2, Actr3, Ahctf1, Ahcy, Ahsa1, AI314180, Ak6, Aldoa, Alpl, Alyref, Amd1, Anapc1, Anapc5, Anp32a, Anp32b, Anp32e, Apex1, Api5,
Arcn1, Arpc2, Asns, Aspm, Atad2, Atad5, Atic, Atp2a2, Atp5f1a, Atp5f1b, Atp5f1c, Atp5mc3, Atp5pb, Atr, Azin1, Baz1a, Baz1b, Bcat1, Bclaf1, Bfsp2, Btaf1, Btf3, Bub1, Bub1b, Bzw1,
Bzw2, C1qbp, Cip2a, Cacybp, Cad, Calm1, Calr, Canx, Caprin1, Capza1, Cbfb, Cbx3, Cbx5, Ccna2, Ccnb1, Cct2, Cct3, Cct4, Cct5, Cct7, Cct8, Cd19, Cd22, Cdc42, Cdca7,
Cdh17, Cdk1, Cdv3, Cenpe, Cenpf, Cep192, Cfl1, Ckap5, Clic4, Cnbp, Cnot1, Cox7b, Crhbp, Csde1, Cse1l, Ctnnb1, Ctps1, Cyp51, Dars1, Dbf4, Ddb1, Ddx1, Ddx21, Ddx39a, Ddx3x,
Ddx5, Dek, Dhx15, Dis3, Dkc1, Dnaja1, Dnaja2, Dnajc2, Dnmt1, Dtl, Dut, E2f8, Eef1a1, Eef1b2, Eef1d, Eef1g, Eif1ax, Eif1a, Eif2s1, Eif2s2, Eif2s3x, Eif3a, Eif3c, Eif3e, Eif3l, Eif3m,
Eif4a-ps4, Eif4a1, Eif4a2, Eif4b, Eif4e, Eif4g1, Eif4g2, Eif5, Eif5a, Elovl6, Eno1, Eprs1, Erh, Esco2, Etf1, Etv5, Fam111a, Farsb, Fasn, Fdps, Fem1b, Fignl1, Fkbp3, Fkbp4, Ftsj3,
Fubp1, G3bp1, Galnt1, Gapdh, Gars1, Gart, Gdi2, Gemin5, Glrx3, Gm10123, Gm10275, Gm10288, GM11518, Gm15387, Gm15500, Gvin3, Gm5641, Rps7-ps3, Gm7536, Gvin4, Gm9531, Gmps, Gnl3, Gnptab, Got2,
Gspt1, Gtpbp4, Gvin1, H1f1, H1f5, H2az1, H2bc18, Hdgf, Heatr1, Hells, Hint1, Hmgb1, Hmgb2, Hmgcr, Hmgcs1, Hmgn1, Hmgn2, Hmmr, Hnrnpa1, Hnrnpa2b1, Hnrnpa3, Hnrnpab, Hnrnpc, Hnrnpdl, Hnrnpf,
Hnrnpk, Hnrnpl, Hnrnpm, Hnrnpu, Hprt1, Hsp90aa1, Hsp90ab1, Hsp90b1, Hspa4, Hspa5, Hspa8, Hspa9, Hspd1, Hspe1, Ide, Idi1, Ighg2b, Ikzf1, Immt, Impdh2, Ipo11, Ipo5, Ipo7, Kars1, Kif11,
Kif15, Kif20a, Kif20b, Knl1, Kpna2, Kpnb1, Larp1, Larp4, Lars1, Lcp1, Ldha, Lrpprc, Lrrc59, Lta, Lta4h, Lyar, Macroh2a1, Mapk1, Mat2a, Matr3, Mcm10, Mcm2, Mcm3, Mcm4, Mcm5,
Mcm6, Mcm7, Mdn1, Me2, Metap2, Mki67, Morf4l2, mt-Co2, mt-Co3, mt-Nd1, mt-Nd3, Mtdh, Mthfd1, Mthfd1l, Mybbp1a, Myo5a, Naa50, Naca, Nap1l1, Nars1, Nasp, Ncapg, Ncapg2, Ndc1, Nedd4,
Nifk, Nme1, Nme2, Noc2l, Nolc1, Nono, Nop56, Nop58, Npm1, Nsd2, Nsun2, Nucks1, Nucleolin, Nup153, Nup155, Nup205, Odc1, Ola1, Orc2, Otud4, Oxct1, Pa2g4, Pabpc1, Paics, Pcna,
Pdia3, Pfas, Pfn1, Pgam1, Pgk1, Phb1, Phb2, Gpi1, Pitrm1, Pkm, Pnp, Pnp2, Pola1, Pole, Polr1a, Polr2b, Ppa1, Ppat, Ppia, Ppid, Ppip5k2, Ppm1g, Ppp1cc, Ppp2ca, Prdx1,
Prmt5, Prpf19, Prpf40a, Prpf8, Psat1, Psip1, Psma2, Psma3, Psma4, Psma6, Psmc6, Psmd1, Psmd14, Psmd2, Psme3, Ptcd3, Ptges3, Ptma, Ptp4a2, Ptpn6, Pum3, Rad23b, Ran, Ranbp1, Ranbp2,
Rars1, Rbbp4, Rbbp7, Rbm3, Rbmxl1, Rdx, Rfwd3, Rif1, Rpa1, Rpl10, Rpl10a, Rpl14, Rpl15-ps3, Rpl17, Rpl21, Rpl22l1, Rpl23, Rpl26, Rpl27a, Rpl3, Rpl30, Rpl32, Rpl36a, Rpl39, Rpl4,
Rpl41, Rpl6, Rpl7, Rpl7a, Rpl9, Rpn2, Rps11, Rps12-ps3, Rps13, Rps13-ps2, Rps15a, Rps17, Rps2, Rps20, Rps23, Rps23-ps1, Rps25, Rps27a, Rps3a1, Rps4x, Rps6, Rps8, Rpsa, Rras2, Rrm1,
Rrm2, Rsl1d1, Scd1, Scd2, Sdad1, Serbp1, Set, Sf3b3, Sfxn1, Shmt1, Slbp, Slc16a1, Slc25a3, Slc25a5, Smarca5, Smc1a, Smc2, Smc3, Smc4, Smc6, Smchd1, Snrpd1, Snu13, Snx2, Snx5,
Srpk1, Srsf1, Srsf10, Srsf2, Srsf3, Srsf7, Ssb, Ssr1, Ssrp1, St13, St6gal1, Stard7, Stip1, Stmn1, Strap, Sub1, Sumo2, Supt16, Suz12, Syncrip, Tacc3, Taf1d, Tardbp, Tcp1, Tfdp1,
Tfrc, Tipin, Tkt, Tmed2, Tmpo, Tnpo1, Tomm20, Tomm70a, Top2a, Topbp1, Tpi1, Tpm3, Tpr, Tpx2, Tra2b, Trim37, Tsr1, Tuba1b, Tuba1c, Tuba4a, Tubb5, Tubb4b, Txn1, Txnrd3, U2surp,
Uba2, Ube2d3, Uck2, Uqcrc2, Usp1, Usp9x, Utp20, Vcp, Vdac2, Wdhd1, Wdr36, Wdr43, Wdr75, Xpo1, Xrn2, Ybx1, Ybx3, Ywhaz, Zc3h15, Zfas1, Zfp106

Set: GAB2 Bone Marrow Knockout GSE75615
Study: GSE75615
